Set: GSE200352_11_v_6_pparg_mouse
Species: Mus musculus (genes given as human orthologs)
Database: Harmonizome dataset RummaGEO Gene Perturbation Signatures
Description: n c liver gender male control mouse diet high fat (18 weeks) followed 16 weeks cholestrol fructose disease state non alcoholic steatohepatitis vs f hf ko liver gender female hepatocyte specfic ppargamma 16 weeks high fat diet (34 weeks) disease state steatosis (RummaGEO, )
Study: GSE200352
Link: https://rummageo.com/term-search?q=GSE200352
Set type: gene perturbation
Association: gene-gene perturbation associations by differential expression of genes across RNA-seq samples from NCBI GEO
Measurement: gene expression by RNA-seq

Increased expression (944):
SLC16A7, BRCA2, YIF1A, KLF1, PDIA5, EHBP1, GNAT1, AVIL, PDE4C, IAH1, PMF1, ZNF629, MRPL15, C17orf78, SLC38A6, GUCY2C, PRLR, ALG11, BCHE, MRPS35, HACL1, TCF24, EEF1D, FGG, LDLRAD3,
MRS2, FUT1, ZBTB5, CABLES1, USE1, ADRA2A, ETFRF1, KALRN, GRK4, EIF4B, ING1, PELI3, DCLRE1A, ARRDC4, HGSNAT, RFX5, HRG, CRADD, VKORC1, SF3B2, UNC79, SYTL1, SERPINF2, GTF3C2, OAF,
ENPEP, MTARC2, NTRK3, SIRT2, MSRB1, GEMIN2, MRPL51, PDK2, BPHL, ABTB2, ABCC6, PNPO, TINAGL1, ZNF385B, KLKB1, GJB6, SERPINA6, MKRN2, DUSP11, HAPLN4, FGF1, SULT1B1, PRODH2, BBOX1, SMIM17,
TTC36, SAFB2, DGKA, DSG2, MSMO1, FIP1L1, NDUFB10, KLHL26, FBP1, COX7B, SNRNP27, SNRNP48, IL11RA, AFG3L2, MID1IP1, TAF15, SEMA4A, LUC7L2, PRELID3B, METAP1D, NMI, RTN4R, ANXA11, ING2, XNDC1N,
ITIH2, NAGS, GPX5, STK11, ZBTB45, LIN7A, STYX, DCXR, FRAS1, LRRC3, SLCO2A1, RGL3, ASPDH, CRY2, SALL1, VEGFA, RBP4, NTN3, SLC31A1, PHF19, ZC3H11A, PAN3, DUSP28, REPIN1, QPCT,
SORBS3, PON1, MAST3, ADGRF1, TSPAN33, ALDH16A1, CD1D, ACTR8, ITGA7, DIDO1, TSLIG3C, MTFP1, PCMTD2, CYP17A1, TULP2, CLDN3, CYP39A1, METTL5, ADH1C, GIN1, ASL, IDNK, PREP, BRI3, MPC2,
CBX7, IDI1, ALKBH7, SGPP2, ZSCAN26, HOGA1, ATG4D, RASL11B, GNMT, FAHD1, CBS, HABP2, URAD, NAGA, ENDOG, RBM10, NR1I3, AASDH, SMARCD2, FGL1, PIPOX, SLC15A4, CHMP2A, FAM193B, TK1,
CLK4, GPT, SRSF5, TUBGCP3, ADH7, ADH5, PPOX, OTOA, NMNAT3, CNST, DHFR, CYP46A1, HEBP1, FDFT1, SMOC1, ZBTB48, FETUB, FNIP2, SLC35A1, LYPD5, IFT27, SURF2, HLF, DHODH, PDE6C,
TTR, MBL2, BNIP3, ZNF397, TMEM266, LCAT, PORCN, SART1, CHCHD7, CCNL2, KYAT3, CNTROB, GKAP1, MED12, GABBR2, ATP1A1, ADSS1, MTRFR, ATP5PD, S1PR5, GNS, PROSER2, ZNF395, RPL3, RXFP1,
METTL17, SS18L2, HMGCR, CARF, IGFBP4, CXXC1, ACBD6, RMI1, PANK4, MAOB, NTAN1, CEP68, MYLK, PRR14, MSMP, YBX3, CYTH1, ZNF292, CPNE9, PRKD3, TIAL1, NMRK2, OSGEP, VTN, ZCCHC24,
FN3K, CUX2, MYO19, ZNF467, C1RL, PNISR, SGIP1, RBM39, PHYHD1, FAH, ESR1, RORC, IQANK1, AUP1, AKAP8L, GRAMD1C, DRC1, MTCH1, TNNC1, HJURP, MAP2K3, PPAT, RCBTB1, LRRC45, HPS5,
NIPAL1, KANK2, CTSF, ECE1, CRHR2, MCFD2, CLASRP, TENT5C, TRH, FAM234B, FUBP1, DHDH, MTHFS, TM6SF2, RMDN1, NOTUM, NR1H4, TMEM53, GATD3, ZNF787, ACY3, ATRAID, MPC1, LPIN1, B4GALNT1,
IP6K1, AK4, SBK1, FAM13A, ITPR2, UMPS, BCAT2, NPM3, BLM, DPYS, ANGPTL6, DDO, TBCCD1, CFB, NDUFS3, SIGIRR, NEB, HNRNPA2B1, OXLD1, GSTO1, KCNN2, FUOM, NDUFB7, APOM, MAT1A,
COX17, PGPEP1L, ATG3, SHMT1, FNDC4, CHIC1, SDC2, PHB2, PLA2G4C, GCNT3, BRD3, WDR97, ACP1, C8orf74, ZRANB1, GM2A, TMEM9, SULT1A1, TXN2, DUSP12, PROC, BHMT2, PNP, SRSF4, FGA,
SDC4, ADK, KIFC2, GCAT, ALB, KLHL31, ACTR6, ZCWPW2, IDO2, SLC25A11, COX16, S100A13, ZG16, CFAP96, MPZL2, GRB7, RAB3A, SCRN2, WNT5B, MRPL3, NAA60, SRD5A2, MFSD1, CEP85L, PTS,
UPB1, CCNO, C19orf12, FAM161A, SAT2, YEATS4, SUN1, ATOSA, DNPH1, PARP10, MCRIP2, RANBP3L, SLC39A14, BCO2, SLC26A1, PCED1A, CD302, CCDC57, ASS1, SARDH, PEMT, NRN1, PLPPR2, ZNF496, MACROD1,
ALDH8A1, JOSD2, PTCD2, KCNK5, POLR2J, PITPNC1, CMBL, SLC25A29, RNF225, SLC1A2, HPGD, AHSG, AFMID, PAIP2B, WDR4, RWDD3, SERPIND1, PROZ, CIART, OR14J1, GRID1, ANPEP, SLC25A34, SLC16A5, FAM117A,
SLCO4A1, STK4, FMO2, RIDA, DCDC2C, ZNF579, SLC35B2, CRLS1, SFXN1, NUDT21, CA5A, DHRS7, TPST1, C5orf63, KCNRG, NFIA, DMAC2, SLC3A1, STARD5, PRDX4, DQX1, CRCP, UROC1, MROH2A, SETD4,
RSRP1, NDFIP1, LENG1, NME3, SYT1, CC2D2B, MAN2B2, R3HCC1, VPS9D1, TMEM60, SPATA6L, MKX, IGFALS, CREB3L3, ZGPAT, HERPUD1, APEH, TMEM126B, TENT5A, WDR81, ZMAT1, SCNN1A, SNX25, GPLD1, AKAP8,
CMTM8, HAGH, NLRP6, SGSM1, DBT, SFT2D1, CNOT12, SH3GL2, RNASE4, ACP3, SLC2A9, GYPC, PTDSS1, DDX47, HSD11B1, TMEM131L, ELL3, ATP2B2, DCT, PLAAT3, GC, C10orf62, CAMK2N1, AP4M1, HMGB1,
SPTB, DNAI3, CA8, ARL6IP6, IL40, ASB18, ZNF879, FTCD, CRYM, SLC4A9, ANG, LIME1, KXD1, LRP3, RHOBTB1, NOPCHAP1, TNIK, DMD, PIEZO2, ITIH1, CR1L, BCL7A, AAMDC, RBM20, DSCC1,
C1orf159, DPYD, CHRM1, LRFN4, SPRY4, ETFB, SEPSECS, NIT2, PAPPA2, ECHDC3, RILP, FAM120B, SLC2A2, MAGIX, GGA2, GGNBP2, MCC, TBC1D10A, ADPRM, CAPN10, CDC37L1, LRTM1, GTF2IRD2, VLDLR, CCNT2,
SNRNP70, SLC37A4, SLC16A12, DAZAP1, WDCP, TMEM256, PXMP2, SREBF2, SLC10A1, EEF2K, RDM1, SPATA2L, APOF, ERG28, UCK2, E2F5, SLC17A1, GCKR, F7, SLC38A4, TAFAZZIN, CHAC2, PRPS1, PRKAB1, C1orf115,
PSENEN, NISCH, PRDM9, TMEM63A, HSPA8, PIGX, RAB23, CCL27, ABHD14B, SCLY, TMEM220, FAM50B, AGT, KLF15, SUB1, PER1, ISOC2, IL15RA, FBL, LBP, FAM181A, KLF10, TXNRD3, CARD6, CNNM1,
MIIP, CD320, MROH6, MAFG, GZF1, SLC38A3, CCDC38, PDE6H, AP4B1, KBTBD13, RASSF7, SERPINC1, GANC, IL18, DMRT2, SLC25A27, POU2AF2, MACO1, APOC3, SQOR, TM2D2, CNTN3, CFI, GRIPAP1, TLE2,
IYD, AVPR1A, IZUMO4, SLC12A9, LGR4, SCAP, ZNF276, BAIAP2, CSMD3, CLK1, REV1, SIRT3, PPP4R4, NT5E, SLC22A7, MRPS9, SDC1, MTHFD1, TEDC2, TMEM278, HNRNPH3, PPP1R3B, AZIN2, DAPK1, HOMER2,
ENPP1, IL1RAP, CA1, DMRTA1, GPS2, F10, GDA, AFP, ETNK2, AMDHD1, KLHL13, UPP2, SLC2A5, AZGP1, PRORP, DISP2, POR, GPR155, IRAK1BP1, FAM76A, TOMM40L, SERPINA10, SDHAF4, VPS28, ASGR2,
PLG, CENPX, PDCD2, AHCY, HSD17B6, HPD, GLT1D1, NONO, FANCE, DCLK3, AP4S1, ST3GAL5, PCSK5, ENHO, RGS20, EMG1, FCHSD2, VWCE, P2RY4, ABCD4, UQCRB, HNRNPU, ATXN7, NAA10, JMJD6,
TFR2, ACY1, AMBP, C4orf33, PPM1L, NSMCE4A, TRPT1, EBP, RAB17, ELOF1, DCTPP1, TOB2, HDHD3, NUDT16, SLC10A5, ANKS4B, COL20A1, PRELID2, DGAT2, NAPRT, PWWP3A, SHROOM1, CMC1, CPSF4, PCBP2,
SORD, ALDOC, NRG4, TFCP2, R3HDML, PRODH, IRF3, KDM6A, TM7SF2, KCNN1, LRIT2, TCEA3, SOD2, CNPY2, KCNC3, MARVELD1, TEF, TIMM8A, MVK, GRIK5, SLC46A3, PSMB11, FAXDC2, MRPS25, PER2,
CRIP3, TTC38, ARFGAP2, NMRK1, PAH, CWF19L1, SRSF11, ARAP1, APOH, TRUB1, LGALS4, CDC42EP4, IKBKB, PLK5, FGB, NDUFB11, ABHD18, FMC1, GYS2, PNN, MOGS, N4BP2L1, DCUN1D1, ZC3H8, TRIM24,
RNF169, USP40, RAC3, KYAT1, AIFM2, DHRS3, HINT2, ZFAND1, CEP152, NNMT, ZNF444, IPO8, TMC4, GLS2, ASPA, PHKG2, CFAP68, MRPL9, C8orf88, SIRT7, CNN3, EIF2A, PSME2, HSF4, FKBP5,
TNRC6A, PLA1A, PFDN6, PAPSS2, NEURL4, PFDN2, NIT1, KANSL1L, DBP, AKAP5, AGMAT, PIGR, PLEKHG3, IMPA1, EFNA3, PRKAG2, CYP4X1, CPN2, TTC23, ATP5MC1, THAP2, BDH2, ASIC5, RNF167, ANK2,
MARF1, SETDB1, MRPS16, SLC17A3, LIMD2, OR11L1, MAP6, TCN2, ILDR2, EIF2S3, HHIPL1, KLF13, SETBP1, DLGAP1, AKR1D1, HAL, FMO1, ABHD11, CECR2, LEAP2, IL6R, MAP2K6, TERT, SLC29A1, RNPC3,
RPAIN, NGEF, FBXL4, BMP1, GAPDHS, CHD3, TAFA2, CPSF4L, SNED1, ANGPTL8, USP2, TMEM25, RHBDD2, IRX2, LRPAP1, CRB3, SWI5, PHETA1, CASP7, AGXT, ANKRD24, SPNS2, DNAJC7, UPF3B, MRPL24,
CYB5A, CXCL12, HAO2, KNG1, BCS1L, AFM, OSBPL5, PER3, NSA2, CELSR1, ABHD14A, NOP53, PTK6, MTSS1, CUTC, CPQ, GAMT, P2RX3, APH1B, RSRC2, FBXL12, ZFAND2B, TMEM86B, LECT2, FBXW2,
MTRES1, CCNK, AMIGO2, EMC10, SLCO2B1, NDUFA7, TSC22D3, HGFAC, PECR, RBBP5, NR5A2, PITPNM2, MSH5, USPL1, ARRDC2, MSANTD2, FIBIN, ITIH4, ZAP70, OS9, BLTP3B, CNPPD1, KCNK10, CTSH, SHF,
ANKH, RGS12, UBE2R2, FXYD1, SHH, SOX7, COMMD5, C8G, PLPP3, PHYKPL, TMEM94, NPC1, KIZ, MOV10, MPV17L, ABCD2, NDRG2, MDM4, ATP23

Decreased expression (1386):
SERINC2, FSTL1, ARFGAP3, LCT, DYNC1LI2, RCBTB2, TALDO1, BPTF, MYO1C, DDX19B, GSS, SLC52A2, DNAI7, CLBA1, COL5A2, KIRREL1, UGGT1, LIMD1, SERPINH1, REEP4, MISP, NAP1L1, SEPTIN11, SH3PXD2A, GMCL1,
BMAL1, EPS15, SLC18B1, TRAPPC8, TRAF3, TRAK2, VPS37C, SMAP1, INPPL1, APBB2, PLEKHG2, APOA4, PTPN11, RTN3, ABHD17B, FAT1, ETNK1, SLC25A30, CLINT1, HERC3, PSAP, TPRG1L, CD2AP, TNRC18, CKAP2,
TTLL12, CIDEA, SEMA3B, ATP6V1H, TTC39A, LAMP1, BLTP3A, MDFIC, DIAPH1, PSMD13, EFNB1, ACOX3, MCM2, MAPT, PRDX5, TRIM47, HSPBAP1, TACSTD2, GPBAR1, CENPW, PNLDC1, TCAF2, RHBDF1, NANS, TMEM45A,
EIF4EBP1, PPIL1, DNASE1, DBF4, TESK1, DCST2, R3HDM4, DHX32, TMCC3, TRMT9B, MCL1, SEC23IP, MED13, AGFG1, TANC2, TSPYL5, GALNT10, ATG16L2, MYEF2, TJP3, NEK2, SETD7, MAGED1, NBEAL1, SMOC2,
SPTLC1, MPDU1, AP2B1, TSR1, GPATCH2L, ZNF655, MRPL54, SLC35E3, ZFYVE16, TBC1D25, VANGL1, OLR1, PTPRA, YIPF5, PGAP6, ACTR1A, INTS5, NUDT4, MGST1, JAGN1, MRPL16, USO1, EXOC2, LGALSL, APLP2,
SLC16A1, RELA, COX19, H6PD, TUBA1A, CDK1, S1PR2, C1QTNF5, HR, FGFR1, RFXAP, ARFIP1, PDGFRB, TRIP6, ENSA, GAL3ST1, CDC42EP1, CLTB, PTPN21, CCN4, SYNPO, HDC, SEC16A, UBE2F, GAREM1,
OMD, SDR39U1, FRRS1, TOR1AIP1, EIF2S2, CALU, PIK3R3, CAV2, ATN1, PRKCI, SMC2, TGFBRAP1, ARL4A, TUBA8, ZMIZ1, LZTS2, ADAM11, AEN, DPP8, CEP170B, KDM2A, SEC13, MDM2, TMEM64, USP9X,
ABCA5, ZNF280B, EEF1G, SLC39A6, SHISA4, SLC30A4, CHMP4B, OST4, TPM1, DCPH1, GPS1, PHLDB1, CPT1B, DOCK8, SLC2A10, SMURF1, MBTPS2, ELOVL1, MMP12, LIG4, EIF4G2, GRAMD1B, ABLIM3, SLC25A33, MTDH,
RBBP7, MAL2, RYBP, PSMD8, RNF11, SLC41A1, SLC11A2, SNRPN, CIB3, LEO1, SHC1, CUX1, COL1A1, PPIP5K2, DHX29, MCM6, RRP12, ACVR1B, C1QTNF6, JUN, NDFIP2, CDC42SE2, CHRM3, LRRC9, TECPR2,
TTC19, RNF212, BTG2, STON1, SOWAHB, CDKN1A, AIF1L, WARS1, CRNKL1, PRR29, CEMIP2, FKRP, MEGF8, MISP3, MAP4K5, SQSTM1, FBLN7, SEC24D, RCN3, LIPA, NUP160, EPB41L1, SLC44A1, TULP3, SSR1,
LY6D, ZNF609, SPAG5, FHIP1B, CDC34, SERPINA7, PIK3C2A, TPR, COL5A1, TBCD, MROH1, LRRC14B, SMCP, SALL4, ERC1, TDRD7, TRIP4, MCAM, BTBD7, FAM120C, RNF145, SNX13, ITGAV, DUSP3, BMP8B,
SUSD2, GGT1, EIF4G3, HSPA12B, MASTL, CDC27, DAGLB, YWHAZ, DDB1, MSI2, HIP1R, CAST, HKDC1, GRB10, TNFRSF19, PHF13, INAFM2, BLTP1, TPRN, GLIS2, ADAMTS2, FBN1, PARD3B, APOC2, MFAP3L,
CAPNS1, TAX1BP3, TMEM263, C6orf120, RAB1A, CSNK1D, MRPS18B, CCDC86, TLE3, MAPRE3, KIAA1217, ATF6B, DPY19L1, ANKRD11, AP3S2, CLPTM1L, RAB6A, MOGAT1, GTF2H5, AOX1, ARSB, EDA, TNKS, ASAP1, TNFRSF12A,
ADAMTS15, G3BP2, USP34, LRRC20, IGSF9B, AP2A2, HK2, SSTR2, SYT12, CLTC, CHPF2, TUSC3, FOXS1, ARHGEF19, DLG5, GPT2, C11orf86, GFPT1, MMGT1, THEMIS, INHBE, AURKA, HSD17B11, LGALS3BP, STRADB,
BARX2, NUDCD2, PPP2CA, TTC12, AKR1A1, TTYH2, PHLPP2, ITGB5, PROCA1, RUFY4, ANO10, OSBPL11, GRHL1, SELENOF, RRAGA, VSIG8, GINM1, RNF44, NEK7, NRAS, LHX6, PKD2L1, ATXN10, GNL3L, ANKRD40,
MARCHF9, DNM2, MAS1, WASHC5, KRT20, PNPLA2, BMPR2, ARF4, NID2, GML, LIMK1, GPRC5B, EFTUD2, ZMAT3, CC2D1B, TM9SF3, TMEM167A, KIAA0232, COPG1, ADAMTS9, TRIM7, PALM2AKAP2, CASTOR2, FOXP4, MAPKAPK2,
PIGQ, GHITM, SPON2, GPAT4, SMO, RAPSN, BTAF1, PALS2, ANXA5, FBXO4, ARHGAP23, SLC27A4, C6orf47, LAD1, TRRAP, SLC39A10, MYO10, ARHGAP10, TRAF6, PDZD8, EDEM3, DVL3, ABCA1, THEM6, ROCK2,
SENP5, ARL2BP, NCOA1, SPINK1, CDK11B, TMEM141, SCYL1, ARF1, TMEM243, ORAI3, CPNE3, ID3, KRT18, AREG, ANKFY1, YWHAQ, ARF6, SNX15, UXS1, SLC39A7, LACC1, PPP4R1, HCN2, PLIN5, NPAT,
NRXN1, ANLN, ANO6, NR2C2AP, RBM15B, PEAK1, ASAP2, UBE2K, PCDH9, EDNRA, PDE12, ITSN1, MAP2K1, EXOC6B, RAB35, ERBIN, PPP2R2A, SCGB3A1, ATG4A, TMEM43, MFGE8, TLN2, MEIG1, EIF6, CEP170,
CXADR, UAP1L1, VGLL3, GMFB, SARS1, STOM, CNTNAP1, TMEM165, CLPX, SYNJ2, CHPT1, JPT2, AURKB, AP3S1, TUBB4B, MEGF9, TRAF2, HNMT, SRD5A3, SLC10A3, AFTPH, CTPS1, PRKG1, CAPN5, SSR3,
THUMPD3, LYSMD3, CDK2AP1, HIPK2, SCCPDH, MED14, ATR, KPNB1, NARS1, YKT6, NLRP12, GRIP1, GARS1, RNF125, THOC5, ETFBKMT, RAB21, NUDT18, LRRC55, BLVRB, STMN1, MAGED2, PFKFB3, CCNE1, PAFAH1B1,
WNT10A, NEDD4L, ZNF703, PLOD1, PSMC4, AREL1, CORO1C, SACK1A, INAVA, ORAI1, COX18, DENND5A, ADAMTSL3, NUP93, PEA15, PTK2, KCNJ8, FSTL3, CHKA, SAR1A, CTSD, TREH, TNFAIP1, REXO2, NCBP1,
REEP5, TRUB2, MYC, RAB34, FAM163A, LPL, BAHD1, CIDEC, APPL1, PRSS23, SLC7A4, CRTC3, LRFN3, PTCH2, PAK3, MUC1, ARPP19, MAP1LC3A, WASF2, CD151, KIAA1191, SERP1, BCL2L1, RALBP1, MMP13,
GALK1, LAMB3, ATP10A, ELOVL3, SLC35F5, UCP3, ADAMTS4, LRP10, ARHGEF16, PELP1, COL4A2, CHD1L, RNF19A, ARHGEF7, MYBBP1A, TUBG1, MEMO1, GPX4, NIPA2, VPS41, DUSP10, FITM2, WASHC2C, TGFBR2, CDR2L,
CHCHD6, GOSR2, POLR2A, BRD9, DSN1, CCDC149, DTL, C2CD4C, TGFA, NOS3, SEC22B, CRIM1, CCSER2, FAM131C, FBXL19, SLC35D1, MAP4K4, PUM2, SLC36A4, CCDC3, TPM4, TNN, PAQR7, TPM3, TBCB,
C11orf96, RBMS1, CASP8, TBX1, ZSWIM4, DPY19L3, PDGFC, PCGF6, EGFR, SPATA2, QRSL1, PRPF19, SMARCD1, CDC42EP5, DYNC2LI1, KIF5B, MTHFD1L, NID1, NRIP1, USP6NL, PMEPA1, CNKSR3, DDX1, FEZ2, HAUS8,
BCL11B, EMILIN1, PHLDA2, STX3, HSPA5, SCAMP5, UNC45A, VMP1, CALM3, PRRG4, DHRS9, ANXA4, TFF2, DEGS1, DUS1L, RASA2, ASB6, SPG7, HEYL, FKBP1A, NUP98, SUPT6H, SAE1, STRIP1, MTMR6,
PRKDC, PPP1R2, CAPZA2, TMEM71, ARL1, ZNF687, STT3B, TTC3, PC, CLSTN3, CBLN3, THBS3, VXN, SLC9D1, MANBA, ANKRD27, TUBB6, ANAPC2, ISCU, COX15, ZBTB21, TLCD5, MCM3, ARMC9, CMPK1,
F2R, PLEC, SLC15A5, ACTN4, PITX3, SOCS7, ALG2, CAPRIN1, ATP6V1C1, IPO4, SSH1, CHAF1A, DNAJC13, ENC1, PDLIM2, GNB1, OIP5, DCP2, BTG3, GIT1, MAGEE1, PWP2, CACUL1, TINAG, TMED4,
CHLSN, UBA5, PLAT, EXTL3, LRRC59, NAPG, MYH9, TRIM2, PBK, KPNA1, FOSL2, ALS2CL, FAM124A, SRD5A1, CTBP1, TMEM109, IARS2, UNC5B, ASZ1, SEMA6B, WNT5A, DCK, PLB1, SLX4, ARHGAP18,
GALNS, AFAP1, TM4SF4, TMEM248, TYRO3, OPN3, USP5, ST3GAL3, ANK3, OLFM1, MAB21L3, PNKD, PDGFA, TMEM214, TRIP11, CHKB, SERPINA12, ATXN1, DUSP8, EHD4, PDCD10, RASA1, USP20, USP12, ABHD4,
TDG, FBLN5, SPP1, EXOC5, MELTF, SLC35F2, CDIPT, GTPBP2, SMTN, IGF2R, SERINC3, PGM3, MPI, COL4A1, KPNA2, SPTAN1, CCDC146, FZR1, GPC1, CASZ1, TBCK, SRPRB, CGREF1, CRYBG1, AJUBA,
IBTK, ZFAND2A, CBFB, TAB2, RNMT, UBE2D2, CYP21A2, NAA30, SPTY2D1, TMED3, UBE2G2, WDR73, CCT2, SUMO3, CCDC120, FBXW11, SLC18A1, TFE3, LASP1, RRAGC, SACK1F, RELL1, FAS, TAX1BP1, TOPBP1,
RALA, CTNNA1, EIPR1, PGAM1, SLC2A1, KSR2, ROBO2, ATM, UBTD1, INSC, ZBTB42, CLMP, WDR7, RANGAP1, SH3PXD2B, SNX24, TMEM139, DDX21, CD248, CMAS, ADO, PLA2G6, MED24, MCM4, ANKRD40CL,
WNT7A, DUSP4, ATP6V0A2, FRMD8, GTF2IRD1, IMPACT, RCC2, TBC1D14, NUAK1, SLC38A10, ARSA, GAS2L1, FAM3C, GDE1, SLC9A6, LARP4, SNAP29, PAWR, GPR39, LZTR1, HIRA, ADAMTS1, FLNB, TSPO, TAB3,
RLIM, BZW1, NCK2, CCDC71L, C5orf24, SPRYD3, EPHB2, SLC35B1, CRYZL1, ARHGEF9, APLNR, NCKIPSD, TMEM168, NUP153, KDSR, TUBGCP2, TMEM86A, WDR6, KCTD17, ZDHHC8, TBC1D20, STRN, TGFBR1, PPP2R1B, NIBAN2,
NHP2, TRAPPC10, GSR, SCAMP2, NCAPH, NSF, MAPRE1, ACAA1, RBPMS, SPG21, TMEM35A, TNK2, VCL, NALF2, VRK3, SPIRE2, CNNM2, GMPPA, USP43, GUSB, SUSD6, AP2A1, CALM1, TMEM150A, SMIM14,
FMO5, LRRC8B, PYROXD2, SLC48A1, SPECC1L, PDIA6, TANC1, SAMD4B, AEBP2, SECISBP2L, RRAS2, DROSHA, SH3BGRL2, SRXN1, CRYZ, DAB2IP, GPX7, MICU2, RARRES1, TMEM65, SLC6A8, DOT1L, TMED2, DYNC1I2, COL12A1,
MAP4, NOL3, RB1, LRP12, BYSL, DIPK2A, PGGT1B, CFD, MB21D2, C19orf33, GASK1B, TC2N, ZFPM2, TPH1, ANGPT2, NLN, FA2H, B4GALT1, WIPI1, GNA13, S100A11, MAJIN, CD81, ACSL4, SPPL2A,
DYNC1H1, KCNK1, SLC41A2, ARRB1, PPP1R27, DUSP18, HPRT1, COMTD1, BOK, TAGLN, PAFAH1B2, PON2, DHX9, WSB2, SHROOM3, PGS1, MTNR1A, CIAPIN1, MXD3, SLC17A5, KDELR3, EIF2AK3, YTHDC2, ZBTB47, NACC1,
MVP, EML4, CFAP54, UNC119, RPS6KL1, ZNF704, EDA2R, PPFIA1, CLDN2, SCARA5, COLGALT1, RBM24, MYH10, RHOD, MAN2A2, LEPROTL1, CFAP45, ATP9B, PARD6B, P2RX2, GATAD2A, PEDS1, CDKN3, MYPN, SPATS2,
TLCD4, SWSAP1, ATP6V1A, ZFHX2, SCP2, SLC12A4, JUND, YWHAB, AHCYL2, CDC42BPA, PFKFB1, MPP7, EIF3B, NOL9, RER1, LAMB1, GALC, AFF1, SUCO, C4orf46, OSBPL3, GALE, FYB2, SPARC, KPNA4,
CENPT, CAMK2N2, ZFP36L2, ATOX1, SAMD4A, IPPK, PPP2R1A, PDE6D, FLOT1, OSTN, SLC6A4, TCEAL8, PRKG2, FNBP1L, MICU1, FNDC3B, CSAD, ATP9A, RAPGEF2, FLYWCH1, OLIG1, PIK3AP1, ERMP1, CEP164, CARMIL1,
GABARAPL2, MYL12B, COL5A3, NECTIN2, KLHDC10, CACNA2D1, RALGPS2, EAF1, DTX4, KMT5A, DDX41, STRBP, PACRG, COL3A1, WWTR1, HERC1, PPP1R36, HSD17B12, COQ7, UNC13B, AP1B1, E2F3, SPTLC2, ACBD3, TMED7,
LUZP1, AP1S1, ANXA7, PAPOLA, LITAF, C5AR1, ABCG2, RRM1, CLOCK, CEP192, PCGF2, CD9, FITM1, ZNF423, ABL2, DEPDC1B, C18orf54, IQSEC1, MARCHF8, TMBIM1, S100A10, NPNT, PPM1G, TACC2, TGM2,
CYFIP1, CAPN1, SH3D19, RND3, SPINT2, ZSWIM1, MAST2, MANF, CD276, ICMT, DEGS2, YWHAH, SLCO3A1, CTTN, PHOSPHO1, ZNFX1, CYP1B1, ACOT9, CLCN3, B4GALT2, NOL8, VKORC1L1, TACC1, GMPPB, ARF3,
IARS1, WWC2, EXOC6, DENND1B, SMPD3, MBNL2, ANKRD52, PHF20L1, ACTR2, DSPP, FAM114A1, SLC5A9, KCTD3, TEN1, PODXL2, C9orf72, GAS7, FBXO30, CLDN4, PLK4, SHCBP1, FKBP10, CHMP2B, DZIP3, KLC2,
VPS37B, ANKIB1, HEATR5A, RPL36AL, PAPSS1, TMEM268, CLU, NPL, ASTN1, DST, CMTM4, SNRNP35, SPAG9, SHTN1, OCSTAMP, LAMC1, CCN1, SORBS1, TMIGD1, SPDL1, PTBP1, KRAS, ADGRV1, COL8A1, TNC,
MARS1, TMED9, KIAA0930, GPATCH3, OR5I1, PROS1, IPO9, MAD2L2, NSD2, EPS8L2, ARHGEF5, PLK2, GJA5, ARL6IP1, DENND2B, MLST8, CLIP2, TTC39C, KIF20A, MEF2A, SPTBN1, INSIG2, ESCO2, TWF1, USH1C,
SLC44A3, SORBS2, CARS1, PGP, OTUD7B, DHRS7B, VASH1, RCCD1, SEPTIN9, IGSF11, CCNYL1, ADCY6, CDC42, KRT8, PRUNE1, INSYN1, NPAS2, NRG1, SHROOM2, C6, API5, SNX7, CDC20, MMS22L, TSC22D1,
ARL8A, CBLC, TBC1D1, MSANTD4, CP, PTPRU, CEP76, SLC35E4, LGALS1, EPPK1, DNAJB11, RC3H1, SCAMP1, PRMT2IP, TUBB2A, CTSE, RTN4RL1, SLC45A4, CLCF1, POFUT3, ITGB1, C8orf76, PALMD, SPSB3, SMG5,
LMNA, CREB3L1, CYSLTR1, MFAP4, COL1A2, SPRED2, RCAN1, NET1, PGD, ADAMTS12, TRIO, COPA, PLEKHA1, PAIP1, ZBTB41, AFF4, KIFC3, DMXL2, HSPA13, PRRC2B, MAP7D1, MYO9B, FRMD6, NATD1, DENND6A,
STIL, UBQLN2, MLEC, GRINA, CAPN2, NCOR2, TMEM204, WNK1, EXOC4, OXCT2, JAG1, CHCHD4, MICAL2, ACTL6A, GALNT18, PTP4A2, BCL3, EFR3B, GLG1, MORF4L2, PHC2, LAMA2, ERCC3, RASSF3, TJP2,
BCLAF3, ZBTB35, NEK6, IRAK4, ENTPD7, GOLM2, EPHX1, FRK, AKIRIN1, YWHAG, ENTPD2, CFAP221, PPHLN1, CLIC4, ARHGAP11A, PPIC, TMEM120A, TUFT1, KLHL29, ARFGAP1, SMAD7, GSK3B, SEC61G, RASSF1, CDH16,
ANXA2, UNC119B, TRIM44, ITM2C, HSPB1, SNX31, SMAD9, SLC49A4, PRAG1, GUK1, SLC30A7, SP2, SLC39A11, ID2, JAK2, FST, SIAE, STAT5A, TPMT, PLIN4, MCUR1, TRMT61A, TMEM62, MFAP2, BTC,
IGF2BP2, CYB561D2, MAN2A1, STK24, PPP2R5B, ANKRD50, POFUT2, BST2, ASB4, PDIA3, GALNT1
